Organism: Homo sapiens
Source: Enrichr library LINCS L1000 Chem Pert
Set type: genes differentially expressed after treatment with a drug or compound
Resource: https://clue.io/

Up-regulated or higher (21):
- FRMPD1 (FERM and PDZ domain containing 1)
- COL4A3 (collagen type IV alpha 3 chain)
- LRPAP1 (LDL receptor related protein associated protein 1)
- COPS7B (COP9 signalosome subunit 7B)
- ADRA1A (adrenoceptor alpha 1A)
- ADAP1 (ArfGAP with dual PH domains 1)
- ATP6V0E1 (ATPase H+ transporting V0 subunit e1)
- ADH5 (alcohol dehydrogenase 5 (class III), chi polypeptide)
- ODAD2 (outer dynein arm docking complex subunit 2)
- ZNF365 (zinc finger protein 365)
- RBCK1 (RANBP2-type and C3HC4-type zinc finger containing 1)
- PTK2B (protein tyrosine kinase 2 beta)
- IDH3A (isocitrate dehydrogenase (NAD(+)) 3 catalytic subunit alpha)
- COPZ2 (coat protein complex I subunit zeta 2)
- ABI2 (abl interactor 2)
- CLCNKB (chloride voltage-gated channel Kb)
- P2RY2 (purinergic receptor P2Y2)
- P2RY14 (purinergic receptor P2Y14)
- KPNB1 (karyopherin subunit beta 1)
- XK (X-linked Kx blood group antigen, Kell and VPS13A binding protein)
- IL16 (interleukin 16)

Down-regulated or lower (4):
ATXN7L1, ATP2B2, MMP1, CAB39

Set: CPC019 PC3 6H-BRD-K87387614-10.0
